LPAR1 knockdown 96h HEPG2
Homo sapiens, Enrichr library L1000 Kinase and GPCR Perturbations

Set type: genes differentially expressed after knockdown, knockout, mutation or overexpression of the named gene
Resource: https://clue.io/

Up-regulated or higher (300):
RETREG2 STX11 ADCY2 TIAL1 HPS1 SLC19A1 EFR3B SYBU ALLC CSTF2T CDK5RAP3 TRPM3 GATA2 LRRC37A3 ZNF701 BAIAP3 ACTL7B CFD ALG12 PSMA6 ZBTB20 NPY2R CDC37 MEP1A HTRA2
RXRB CBFA2T2 COASY CANT1 CEP131 SNIP1 AGGF1 OCLM EXOG CETN1 PSTPIP2 TRIM8 PTGFR ATP5PO MAP1A DYM PTBP1 CRY2 IZUMO4 CHAT NCAPH2 FUT3 WSCD1 SLC66A2 TBC1D13
MATN4 TTLL7 CDON CYP2D6 TRAPPC6A NLGN4X FYCO1 TNK1 TMX2 SLC9A3 NCF4 MB DNAAF1 MTO1 LENEP MUC2 ALPG NFRKB RPL18 HIF3A ACOT9 SLC12A6 FCGR2C MRC2 TARS2
ACTC1 KDM3B MPST ANGEL1 ATG14 TOX4 RDH8 MYF5 STAU1 PRPH2 RIGI TBX19 OR10H1 CNOT8 TNFSF18 CPLANE2 CRB1 FBL ABCD3 KAT6B NISCH ASCL3 FOXP3 SMG9 DNAI2
DR1 NRF1 FASN ATP6V0A2 NAALADL1 SPTBN5 SPIDR RYBP R3HDM1 TSHZ2 COL1A2 TRPC7 FARS2 LOC100294145 ARHGEF40 CD33 CCDC57 ARL5A PCNX4 FGD1 COL11A2 RIN3 OSBP TOX SLC15A3
ZNF672 LYST ERH ZC3H14 ACKR2 RAB30 ART1 H3C3 VPS33A MUC16 KCNN1 MCPH1 ARFRP1 SLC12A4 PTEN SDC2 LOC100506571 NR6A1 PRKX NINJ1 TMA16 SNRK PDCL KCNC3 RBMXL2
TFR2 MTR BRAP KLHL12 NDUFS8 TUBGCP2 CADPS TMEM222 CD209 MEPCE WNT7A DLEC1 SIVA1 RPP30 ZEB2 NEUROG3 URB1 PHAF1 DGKZ MRPS12 MRPL4 EPB41L5 NUP188 TPD52L2 PDLIM5
MST1L ANAPC2 RLBP1 ZNF211 QPCTL BCL2 ABCD4 PEX16 EPPIN MED6 PHC3 RAB33B KLHL28 TAPT1 LY6G6E TEC ATP1A2 SMAD4 DEFB126 ZBED4 SLIT3 NAT8B TMSB4Y REV3L ZKSCAN5
ZNF669 DCLK2 FABP2 NAA35 ATG10 CNR2 MAN1B1 BMP3 PRX GPX5 C1RL XPNPEP3 TYK2 CXXC4 MAP2 DDN SIX2 G3BP1 PLAC4 SLC38A3 TBXT DUSP2 ABCA4 ADAM28 CLINT1
AZI2 POLD1 ZNF224 PER3 CUX2 MAFF GPT FOXK2 GADD45A PKN2 PPP2R2B KIF25 ZFPL1 SUZ12P1 ERF LMBR1L SECISBP2L NDUFV1 CHD4 ZNF692 ARHGEF11 UBA2 ZNF460 PLA2G10 SNCAIP
FGF23 TUBA8 TUBA3C MID2 NMT2 DYSF PPP4R3A CUL9 ELP6 KLHL18 NDST1 VIPR2 ANXA2P1 SPATA2 SH3BP4 SI CCDC40 MX2 RPS23 MED31 P4HB OR1F1 SNN SYT11 SCRIB
H2BC14 INA IRS4 GJD2 PRKAR2A CACNA1B NFATC1 CD80 MDM2 LRRC40 RBM26 P2RX1 PDPR FAM131A BCKDHA RANBP17 SKP2 PSG1 ZFAND6 INSL3 FSCN1 FCGR2A RAN PRPSAP1 SPIN1

Down-regulated or lower (300):
AARS1 ABCC10 ABCF3 ACVR1B ADAMTS8 AGAP2 AKT2 ALG3 ALK ANKRD26 ANKS1B AP2A2 APBA1 AQP4 ARFIP2 ARHGAP1 ARHGAP11A ARMC8 ASB4 ASCC1 ASIC2 ASMT ATP10A ATXN2L ATXN7L1
BAD BBC3 BCKDK BICDL1 BMP10 BRCC3 BTBD2 C11orf71 C1orf159 C1QL1 C1QTNF1 C2CD5 C6orf47 C6orf62 CACNA1I CAMSAP1 CAMTA1 CBL CD28 CD3D CD40LG CDK5R2 CDKN2A-AS1 CDKN2B CFAP74
CHPF2 CHRD CLCC1 CLDN17 CLOCK CLTC CNGB1 CNPY4 CNTN6 COL8A1 COLEC10 COX11 CPLX2 CPNE6 CREB3 CREBZF CRNN CROCCP2 CRYGB CRYZ CT55 CTSD CYP2C18 CYP2C19 CYP2U1
DKFZP434C153 DLG4 DLGAP2 DNAJC3 DPH2 DPH5 DRC4 DSTNP2 DYNC1I2 EEF1G ELAVL3 ELP1 EPHA3 EPN1 ERO1A FAAH FAM186A FBXL8 FBXO41 FCAR FER1L4 FGF16 FGF3 FOLH1 FOXN3-AS2
FURIN GAN GARS1 GCM1 GNAS GNG10 GP1BB GPR17 GPR52 GRTP1 GSN-AS1 GSTM1 GUCA1B GYS1 GYS2 H1-1 H2BC13 HAND2 HAO1 HBQ1 HBZ HGD HOXD13 HPCAL4 HSBP1
HTR5A HTR6 ICAM4 IGSF1 IL36R IPCEF1 ITGAE ITGB5 KCNA2 KCNA3 KCNK7 KCTD9 KRT36 KRT8 KRTAP5-9 LARGE1 LARP4B LEFTY2 LEMD3 LEPROT LILRA6 LIN7B LINC02249 LIPT1 LMF1
LMTK2 LMX1B LOC100508797 LOC282997 LOC79015 LRP8 LRRFIP2 LTBR MAP1LC3B MAP2K3 MAP7D3 MAS1 MCCC1 MDH2 MED22 MELTF METTL9 MIF MIOS MMP16 MMP7 MMP8 MOSPD1 MPL MRNIP
MTRF1 MYO16 NDUFA9 NDUFB4 NECTIN1 NFATC2IP NR0B1 NUDT7 NUS1P3 OLAH OSTM1 OTOF PACC1 PACS1 PARD6B PARP1 PASK PCNX2 PCYT1B PDIA6 PFKFB4 PGBD5 PHLPP2 PIN1P1 PISD
PKP3 PLD1 PLEKHA5 PLOD3 POLD3 POLR1E POLR2J POR POU3F4 POU4F2 PRAMEF10 PRCP PRDM13 PRDM5 PREX2 PRKCG PSD PSMD2 PTPN1 PYGL RAB11FIP5 RAB26 RABEP2 RACK1 RAD54L2
RCE1 RDH16 REG1CP RGS7 RITA1 RND2 RNF128 RNF139 RPS29 RPUSD2 RRP9 RTN1 RUNDC3B RWDD3 S100A13 SCAF11 SCAND2P SCN1B SEC14L5 SEC24A SETDB1 SHC3 SIGLEC8 SLC11A2 SLC16A4
SLC18A1 SLC19A4P SLC35A3 SLC6A2 SLCO1C1 SNTA1 SNTB2 SPOCK2 SPON2 SQSTM1 SSH1 STAG3L4 STAMBPL1 STMN4 TAOK2 TBX4 TCL6 TEAD4 TLL2 TM2D1 TMEM184C TMEM43 TPP1 TPSAB1 TRAPPC9
TRBV10-2 TRIM3 TRIM48 TRIM52 TRIT1 UBE2A UBE3C URGCP VAMP7 VASH2 VCAN VPS13D VWA7 YARS2 YIF1B ZFYVE21 ZNF280A ZNF287 ZNF358 ZNF37BP ZNF467 ZNF507 ZNF586 ZNF646 ZNF764
